Gene set: Ivabradine (hydrochloride)_RPMI-7951
Species: Homo sapiens
Database: Harmonizome dataset Tahoe Therapeutics Tahoe 100M Perturbation Atlas
Description: Ivabradine (hydrochloride) perturbation in RPMI-7951 cell line (Tahoe Therapeutics)
Set type: drug perturbation
Association: gene-drug perturbation associations by differential expression of gene following drug perturbation
Measurement: gene expression by RNA-seq

Increased expression (100):
AHNAK MYH9 ZNF292 VIM TIMP3 PGK1 UBR5 ENO1 ITGB1 COL7A1 OGA COL1A2 PLOD2 RBM39 HSP90AB1 KDM3A HNRNPU NAMPT MAP4K4 ATP13A3 YWHAZ STAT1 XPO1 ESYT2 FAM13A
BNIP3 PTMA UBA6 FAM20C SYNCRIP FMNL2 ITGA5 ZEB1 BHLHE40 CENPF P4HA1 ERRFI1 MACF1 EYA1 HIF1A BIRC6 PPP2R2A FLNB COL1A1 INSIG2 AFDN GARS1 TFG CDC73 YEATS2
KMT2E KMT2C KLF7 ANLN ABCA1 PPME1 PPFIBP1 RAB8B CHSY1 MEF2A TOP2B LCORL CD109 ARHGAP35 DPYSL3 QKI MYOF GPCPD1 BZW1 SF3B2 SDC4 YBX1 MCTP2 PUM2 BRWD3
CTNNB1 PPP1CB RBM26 RAD21 YWHAQ RB1CC1 CSDE1 AFAP1 RPL4 RNF145 HELZ ABI1 ANXA2 PARP14 ANKRD11 TOP2A USP9X WWTR1 NPM1 TBL1XR1 PTK2 FAM168A TPM3 USP3 PJA2

Decreased expression (100):
GAPDH MT2A STC1 EGR1 TGFBI SPARC B2M PDIA3 CXCL8 CDH13 RAB7A FTL HLA-B COL6A1 RPL35A NAV1 ABL2 HDAC9 ZSWIM6 MAGI2 SP100 PHLDA1 HSP90AA1 IGFBP3 RPS6
IL1B LGALS1 SHISA5 PKM ZBTB38 PLOD1 RPL28 AGAP1 FOSL1 ITPR1 APCDD1L RPS19 PFN1 MYADM RPS13 EXT1 IER3 RPL11 CD44 RPLP1 SLC38A2 INTS6 RALY BRIP1 PDLIM5
TMSB10 HMGA1 EIF4G3 RABGEF1 GBE1 LOC102724023 RPS11 MMP2 FOSB GLIS3 CDCP1 HERC4 FHIT RPS25 NDRG1 KYNU EML5 ADM NABP1 EGFR MAP1LC3B RPLP2 SLC4A7 CCNL1 IFITM3
BRD2 HIVEP2 RPL34 TENT5A TPT1 EIF2AK2 TGM2 S100A9 KPNA4 HLA-A RPS21 ATP1B3 ATP5F1E PLP2 HSP90B1 RPL32 RPL31 RPL8 EEF1G HLA-E CCDC138 TFPI2 IQCJ-SCHIP1 DPYD VCL
